# CPC018 A375 6H-nsc 632839 hydrochloride-10.0

Organism: Homo sapiens
Source: Enrichr library LINCS L1000 Chem Pert
Set type: genes differentially expressed after treatment with a drug or compound
Resource: https://clue.io/

Up-regulated or higher (184):
AASS, ACSF2, ADCY2, ADH5, AK2, AKAP8L, AKAP9, ALDOB, AMT, AMZ2, ANK1, ANKRA2, ANKRD12, ANP32A, AOX1, AP2S1, APOE, APOO, AQP1, ARC, ARID5A, ASRGL1, AURKA, BAP1, BATF,
BCL2L14, BSPRY, BTF3P11, C11ORF48, C11orf71, C1orf116, C3, C5, C6orf62, CACNG4, CACNG5, CALM3, CAPN11, CASP1, CAT, CBLL1, CCDC144A, CCDC25, CCDC59, CCL25, CCND1, CCND2, CD81, CDHR1, CENPC,
CEP104, CFH, CLEC16A, CLN3, CMAS, CNMD, COPZ2, COX16, CST6, CSTA, CTBP1, CTF1, DDX28, DGCR11, DICER1, DIXDC1, DOCK9, DSG2, DTL, DTNB, DVL1, DYRK2, EDEM3, EI24, ELAC2,
ELF5, EML3, EP300, EPOR, EPS8, ERLIN1, ESR1, ETV2, FAM107A, FAM131B, FANCL, FBXL12, FERRY3, FN1, FNBP1, FOXC2, GRID2, GRIK2, HADHA, HEMK1, HNF4G, HOMER2, HSD17B11, HSP90B1, HSPH1,
HTATSF1, IGHM, INKA2, INVS, ISYNA1, ITGB3, ITGB4, KAT7, KHDRBS3, KIF1C, KXD1, LAMB4, LAP3, LIMCH1, LLPH, LOX, MACF1, MAU2, MELK, MNAT1, MPIG6B, MVB12B, NABP1, NPBWR2, NR0B1,
NR0B2, NR2F6, NR3C1, NREP, ODR4, OR10H2, P4HA2, PHGDH, PKLR, PKP3, PLS1, PMM2, PMPCA, POU5F1P4, PPCDC, PPP1R14B, PPP2R2D, PRCP, PRPF18, PRY, PTK2B, RAD50, RARB, REEP5, REG1CP,
RFC2, RGS9, RHOV, RITA1, RNF34, RPA1, RREB1, SLC19A4P, SLC25A13, SLC27A3, SMC1A, SMNDC1, SOX11, ST3GAL6, STXBP2, SYNGR3, SYTL2, SZRD1, TAF1A, TAF4, TAF7L, TAOK1, TCERG1, TCP10L3, TGFB2,
UBE2C, UBE3B, UBQLN2, UTP14A, UTP25, VWA7, WASHC3, ZNF512B, ZNF586

Down-regulated or lower (79):
AAMDC, ACSBG1, ADCY9, ADK, ADO, AKT1, ALOX5AP, AMDHD2, ANO10, APPBP2, ASAP3, ASB1, ATP5MG, ATP6V0A2, BCAR3, BCL6, BCLAF1, BPIFA1, CACNB1, CARMIL1, CCDC33, CCDC40, CCL5, CD209, CDK10,
CDKN2D, CHIC2, CHN2, CHRNA4, CLN3, CLXN, COPB2, COPE, CPSF7, CTAGE11P, CTNNA1, CTTN, CXCL12, CYP2C9, DAXX, DCAF8, DDR2, DNAJB1, ECEL1, EGFR, EHMT1, EYA2, FDFT1, FGF12, GAB2,
GCAT, GFRA3, GNAS, GRIK3, HESX1, HROB, IPO13, JMJD6, KIAA0509, KIF14, LSR, MPC1, MYL9, NOP14-AS1, NPRL2, NRXN2, OXCT1, POP4, PSME2, PTK2, PTPN1, RAC2, RUVBL1, SLC75A1, STAMBP,
STAT5B, USP6NL, ZSCAN12, ZSCAN16
